# Retinol

Organism: Homo sapiens
Source: Enrichr library LINCS L1000 Chem Pert Consensus Sigs
Set type: genes differentially expressed after treatment with a drug or compound
Resource: https://maayanlab.cloud/sigcom-lincs/#/Download

Up-regulated or higher (248):
OSMR, SORBS2, TP63, NT5E, CDKN2C, NCKAP1, ZFP36L2, BPHL, SMAGP, CD9, CSGALNACT1, MT1X, TGM2, KLHDC2, ZBTB1, TLE5, MMP9, WSB2, GALNT12, MELK, ADAM19, AKAP7, HOXC6, S100A9, MT1HL1,
GRB7, E2F2, RFX5, LGALS3, NDRG1, MT1M, ALOX5, ZMAT3, PLOD2, ZNF586, POLR1D, MICAL3, CENPU, CYP1B1, KRT6B, DBI, MT1H, SLC26A2, WWTR1, HLA-DOB, PCLAF, SHC1, KRT13, S100A7, NCK1,
NR1H2, C1S, SMYD2, MME, LEPROT, AKAP12, MYBL1, C1QL1, SCGB1A1, SMC2, GSTT1, XYLT1, LY6D, TGIF1, PTPN4, TBX2, KAT2B, CCNB1, S100P, PDCD10, CCNB2, AKR1B10, KIF20A, NUP85, TBL1XR1,
CTSV, MT1E, ZNF580, CCL17, CLIC3, TMEM106B, GYPC, TACSTD2, RPA2, CDC42EP4, AGRN, PHF11, AKR1C3, CD79B, IL1R1, SPOCK1, CA10, SLC30A1, OPN3, ALDH3A1, TNFSF10, HMGCS2, SYT17, STAR, PNMA8A,
IRS1, ANPEP, TXNDC9, ANXA1, ISG20, OSBPL10, PLPP3, TRIM2, FXYD3, MET, PAX5, GOLGA8A, PIK3CA, HOXB2, AOX1, DLGAP5, CPM, CHST2, KRT15, ELOVL2, CHN1, PUF60, TMT1A, ERAP2, LTBP2,
LXN, GCLM, MSMB, KLHL21, PID1, IGFBP2, STEAP1B, CYC1, ECT2, PLEKHJ1, IL7R, PEX11A, EFR3A, CAV1, TPD52L1, CALB1, EPN2, ATAD2, DIRAS3, IGF1, MAOA, MT2A, AKR1C1, PCNA, MS4A1,
UBL3, SELENOT, SCNN1A, TPBG, SUCLG2, UCHL1, S100A8, YPEL5, GNG12, ACSM3, TMEM100, TGFBR3, SEMA3C, EFEMP1, PAGE4, FAM3C, WNT5A, MPPED2, NMU, KRT5, ASPH, PTPN2, CRYBG1, DIO1, ATP6V1D,
SFN, BACH2, AQP3, LBP, TMX4, MT1F, IPO13, KRT6A, SLC11A2, CTSB, ZNF277, ZBTB16, GAD1, GRIA2, CFI, SLC48A1, HDDC2, CAST, GREB1, PRKCA, ALDH1A3, TRIM13, MAMLD1, UGDH, TFB2M,
SFRP1, VPREB3, PLSCR1, C1R, UBE2G1, PCP4, C7, PLAT, SEC14L2, EPHX1, CD79A, AMOTL2, AKR1C2, VTCN1, UGP2, SINHCAF, GPD1L, SCRG1, KLK3, ID1, MT1G, HSPA4, PRP4K, MLXIP, PIK3IP1,
NQO1, BTG1, ZIC1, CAV2, LIPT1, JADE2, F3, RRM2, RARRES1, STK17A, CRKL, PRAME, FADS3, SERPINE2, MBOAT7, KANK1, FZD6, PTCH1, KLK2, GPR87, DSG3, HMOX1, PDGFRA

Down-regulated or lower (246):
PLXNC1 SOX9 ZNF721 SLC11A1 MCF2L AHR KCNE4 HSPA6 RNASE1 NCF2 MTUS1 MN1 ATP8B1 CXCL11 AP1S2 INSM1 ARHGDIB FN1 ARMCX3 ANOS1 RPS4Y1 RRAGD CHST1 FDFT1 TFAM
MTHFD2 PLVAP SEC63 YIF1A LSM5 SCG2 PHGDH MEIS2 SCD NRGN CXCL14 ARHGAP29 SIRT3 RGS1 TCIM CAMK2N1 MFAP5 ASS1 VWF TMEM176B REEP1 VASH2 MLC1 CX3CL1 GSTM3
NXF3 NSMF CX3CR1 CEACAM5 VNN1 LAMP5 GSTA4 CD300A FCGRT TIE1 ATF3 ANGPTL2 RPS26 LPIN1 LMCD1 DHCR7 GAS1 APOLD1 HNRNPH2 MCTP1 HMGCS1 ARMCX6 AIF1 QKI RASSF4
TUFT1 NPC1 MGLL ARRB2 SULF1 ZNF160 PPP1R13B CD36 ABCG1 SELE CDH11 TBXAS1 KCTD12 C5AR1 EPYC COL10A1 FADS1 CXCL10 COL6A3 TSPAN4 PCSK6 PCDH17 NVL ICAM2 HOXD1
MFAP2 TGFB3 GUCY1A1 CXCL3 SDC4 PRDX4 DMBT1 FADS2 SQLE ANXA3 PRTN3 PLCXD1 PMAIP1 AGT PTGER4 DNAJC12 SLC22A4 CLEC7A SPOCK2 FYB1 P4HTM EIF5A TLR4 FGR SLC12A7
SARAF COL5A1 TBC1D8 SLC7A11 MICAL2 ITGB2 PPT1 U2AF1 CPE GFOD1 TAGLN2 LEPROTL1 EDNRA SPARC SCGN ZW10 AREG BGN CD93 RET ODAM ST6GALNAC5 TIMP3 UNC13B AKR7A2
IGSF6 INHBA ENPP1 SELPLG AQP1 TYMP EDF1 NBPF10 ITGAM FABP5 L1CAM COL8A2 FCER1G SLAMF7 DAPK1 LSP1 FABP4 ADGRF5 RBP1 G0S2 OLR1 CCRL2 CXCL9 C1QB SLC3A2
DUOX2 HEY1 C1QA DHCR24 KLF6 LYPD1 PIP SYNJ2 CLIC4 DDIT4 CHST15 PIGA CYP51A1 MYO1F SSR4 F2RL1 SNCA SMCO4 DACH1 LCP2 MSMO1 STK10 CLU NID2 MNDA
CASP10 DEGS1 GIMAP6 SLC6A3 AXL IFI27 EFNB2 PYCR1 HSPA1A PRDX2 FAR2 SHB CLEC2B INSIG1 EIF4EBP1 RRP12 DDX42 HK3 SST COMP G3BP1 PPFIA1 DKK3 AK1 MAP7
THBS2 BEX3 PTPN1 CDKN1B P2RY13 ITGA2B CGA CEACAM1 APOC1 TOX3 ADGRG6 MXRA5 GAL OXA1L CD14 CD69 DICER1 ASPN TYROBP PIEZO2 ACAT2
